Organism: Homo sapiens
Source: Enrichr library LINCS L1000 Chem Pert
Set type: genes differentially expressed after treatment with a drug or compound
Resource: https://clue.io/

Up-regulated or higher (78):
CEP76, DERA, PPIL2, PCGF2, CCND3, IL21R, HEBP1, PTK2B, CLEC4M, HLF, CHMP1B, ARHGEF15, ACSBG1, ABCA1, APEH, CPS1, AP1M2, CPN2, APOE, ATG9A, AMZ2, VWA7, BMP10, FAM149B1, NOTCH1,
PKP3, PTPN22, SLC25A13, FDFT1, HEMK1, GMCL1, ARID5B, TCERG1, AKR1B1, CTBP2, SLC14A2, CDHR1, C5, ASRGL1, NFATC3, RFC5, CAPZA2, NUSAP1, EDEM3, BAP1, CREB3L1, CCDC106, ATP11A, ASB4, CCR9,
ACTG1, RBM48, EPOR, ASIC2, CYP51A1, IKBKB, UBQLN2, CLDN15, DMWD, BTG3, HSD17B11, REX1BD, FN1, DDIT4, ANKRD10, PMM2, SYNGR3, VAV3, SH3BP5, ITPR1, CDC45, LSM14A, ADH5, CNPY2, HLTF,
DOP1A, DBP, SORBS3

Down-regulated or lower (32):
DENR FERMT2 ADK MAP2K2 NUS1P3 TRIB3 ANKRD27 BIRC3 NRIP3 APAF1 SLC22A17 DPT NCR3 CTTN KIAA0319L APOC1 RECK PRUNE1 CCL22 CYP2A7P1 PPP1CA EYA2 COL4A3 NBR1 B4GALT7
NTRK2 EIF1 DAXX CPSF7 PRMT8 ZWILCH MEIS3P1

Set: CPC019 HT29 6H-BRD-A00420644-10.0
